# CDO1

Organism: Homo sapiens
Source: Harmonizome dataset LINCS L1000 CMAP CRISPR Knockout Consensus Signatures
Set type: gene perturbation
Association: gene-gene associations by differential expression of gene A following perturbation of gene B
Measurement: gene expression by L1000 assay

cysteine dioxygenase type 1.  (NCBI Entrez Gene Database, 1036)

Increased expression (248):
XIC, MAGEA3, HPGD, COL4A5, HSD17B6, PDGFC, SLC38A1, NR2F1, GOLM1, DPYD, SMC1A, TMEM158, ALDH1A2, RNASE1, DMD, MAP7, C1QA, GNG11, PHACTR2, CD14, MICAL2, CALD1, CEACAM6, ADARB1, HOPX,
COL4A6, DMXL2, SH3BGRL, ARID4B, NBPF10, ZEB1, TPSAB1, ANKRD10, SLC16A1, SLC39A8, CD163, EIF4G1, LMO3, RHOBTB3, PLOD2, ABCC3, ZBTB20, CLPX, COL15A1, NELL1, SLC1A3, NFATC3, MEIS2, F13A1, MYBL1,
ALOX5, HMGB2, CLEC7A, MAGEA12, AMIGO2, EGR2, TMEM106B, IGF2BP3, SEMA3C, NOTCH2, ALDH3A2, IL13RA2, NAMPT, ADAM9, C1QB, SNX7, ITGAM, SCARB2, GPM6A, PBX1, KLHL23, ZFPM2, SVIL, CCL19, SNX1,
DCLK1, ARHGEF12, SUN1, MARCO, DSC2, IRS1, ADH1B, TVP23B, PMP22, SLCO1B3, MAF, EIF2AK2, DIO2, DPYSL3, ITPR1, NIT1, NIBAN1, CDA, ZWINT, TRIO, CD302, NUP133, EDEM3, DNAJA3, CHD9,
CHI3L1, DOCK9, CCR1, PIGB, TGM2, PDLIM3, GALNT7, KCND3, TSEN2, TNS3, SAMSN1, DEGS1, PSD3, PDGFD, ANXA10, CUX1, EXPH5, PANK3, SACM1L, TASOR2, TGOLN2, TYROBP, GLS, USP7, FAM120A,
CDS1, CNR1, BCHE, COL3A1, FUCA1, CSF2RB, CXCL13, APLP2, GNG12, SLC39A14, FCGR2A, NOTCH2NLA, CYP39A1, HACD3, FCGR2B, GATA6, LIMCH1, VSIG4, CYP2C8, MTRR, ABCD3, DDX3X, ENC1, FOXF2, MANSC1,
COL4A2, PKN2, MTUS1, TOX3, AVL9, OSMR, COL6A3, SLCO2B1, ITGB2, MARCKS, TPD52, MFHAS1, BTBD3, EDRF1, TMEM45A, ERBIN, MPDZ, PDLIM5, KCTD9, WASL, RBM26, NUSAP1, HNMT, MMP9, DPY19L1,
MMP2, SEC62, GNAS, NPM3, PLA2G7, ATP1A2, MS4A4A, ZNF12, ZMIZ1, KAT2B, PDZRN3, CBX1, PLA2G12A, COMT, CHIT1, LAMA4, STAM, DPY19L2P2, KIF5B, DNMT1, SLTM, CNOT7, CPVL, COLEC12, ZSCAN31,
ITPRID2, G6PD, ELOVL5, FBN1, SYNM, CCNA2, AZGP1, GALNT12, FOXF1, MYBPC1, BCOR, PON3, COL4A3, TMED5, CTSK, NKX2-1, AIM2, HAUS3, SCGB2A2, PLAGL1, IGSF6, ZBTB18, MBTPS1, PPFIA1, SRSF11,
PIKFYVE, ADAMDEC1, TMEM255A, AGR2, SPEN, NEAT1, EPB41L3, RPS6KA5, IFT57, RAC1, NECTIN3, TBC1D9, KIF14, DPP8, MOCOS, CDK13, SMARCA1, FSTL1, NCKAP1, CCL2, GRIA2, MTR, ACSL1

Decreased expression (250):
RPS4Y1, ASRGL1, TXNDC9, CLEC11A, KDM5D, PUF60, EIF1AY, ISG20, IFITM1, DEFB1, ITM2C, MNAT1, NTS, KRT5, BAMBI, CLDN10, IGFBP2, HSPA1A, SST, GPX7, COG7, PROM1, PAK1, SAT1, PPP1R15A,
BTG1, SNHG32, COX7A2L, SPON1, S100A8, BBLN, SYNE3, SKIC8, GALNT14, ADD3, KLF6, H1-10, NPDC1, MMP10, SH3YL1, CYBA, BBOX1, CLNS1A, PWP1, AGT, ERP29, AAMDC, SIRT3, RAB13, SIGIRR,
CEMIP, IRF7, TUBB2A, PCSK1N, GRB7, EIF3F, SCAND1, CRYAB, HSPA2, GSTP1, DDX3Y, LYRM4, GMDS, HLA-B, CD9, MUC5AC, AHCY, CDC42, VAMP8, CEP15, YBX3, RTP4, RAB4A, GAB2, NUDT4,
SERPINB6, HMGA1, FLT3, ARMCX2, CLDN7, EPCAM, UCHL1, CHAC1, PSME1, SH3TC1, EIF5A, EEF1D, ASS1, EAF2, SCNN1A, RPS14P3, TEX10, SERPINH1, CCDC85B, ATP10A, CASP1, INHBA, SLC1A5, TNFSF10, MAL,
UBE2L6, SERPINB1, YPEL5, FAM171A1, BLMH, PLAAT3, SUPT3H, SPINT1, DNAJB1, HSPB1, CCK, PEBP1, IGBP1, MYDGF, DNTT, ARMCX1, CDH6, GYPC, S100A9, SNCA, BSPRY, ELF3, NQO1, CDH1, TBX2,
MXRA7, DPEP1, CALB1, SPINT2, PYCARD, AK4, EIF3K, LCN2, APOBEC3G, CASP7, CDKN1C, BHLHE41, RCAN1, PALM, THBS2, KAZN, RUNX1, DDIT3, ASNS, LILRA4, KRT14, S1PR4, CRIP1, FAM107A, PFDN5,
ATF4, POLR2D, DDAH2, SEMA3B, RPL14, LSM7, NDN, FASN, SINHCAF, PRKCQ, SERPINB9, MRPL23, ESRP1, LMCD1, ADM, KRT15, MAST4, JAG2, TLE5, KRT19, PFKL, GTPBP8, OCRL, PLK1, SIX1,
DEPP1, CIRBP, OXA1L, PLLP, HRAS, BAX, MX1, ARID4A, GPRC5C, CXCL1, CXCL8, ITGB1BP1, RPP40, MAP2K2, HERC6, MSMB, SLC18A1, MVP, MRPS16, SPRY4, TAF10, UQCRFS1, ZNF544, ASH2L, CD74,
SCGB2A1, RFNG, CFB, CXCL14, ARMCX6, SET, RNH1, FXYD2, GLDC, KRT6B, DOK5, IDH2, NPEPL1, IFITM2, NDUFA9, NEU1, LPAR6, NPC2, CSRP2, EIF4EBP1, ATF3, ATP5MC2, BEX4, POLB, LBH,
PSMD13, CIAO3, CX3CL1, MYB, SUGCT, AKIRIN1, GPX1, LSM2, CYB5A, CRYM, EPRS1, RSL1D1, EYA2, MAP4K4, RAP1B, ERGIC3, LGALS9, SMAGP, IFIT3, COXFA4L2, GPX2, ARTN, ADRA2C, CCNB1IP1, SARS1

Link: https://ncbi.nlm.nih.gov/gene/1036
